Organism: Mus musculus
Source: Enrichr library RNAseq Automatic GEO Signatures Mouse
Set type: genes differentially expressed between conditions of a GEO RNA-seq study

Up-regulated or higher (250):
1600014C10Rik, Abcd2, Adgre1, Ahnak, Alas1, Anxa1, Anxa2, Anxa3, Anxa5, Ap3s1, Arhgap26, Arpc1b, Arpc3, Asah1, Asf1b, Ass1, Atp6v0c, Atp8b4, B4galnt1, BC035044, BC064078, BC100530, C1galt1c1, C3, Calr,
Ccl9, Ccnb1, Ccr1, Ccr2, Cd300a, Cd300lb, Cd38, Cd48, Cd52, Cd53, Cd63, Cfp, Clec10a, Clec12a, Clec4a2, Clec5a, Cnn2, Cpa3, Csf1r, Csf2rb, Csf2rb2, Cst3, Cst7, Ctsa, Ctsc,
Ctsg, Ctsh, Ctss, Ctsz, Cx3cr1, Cyba, Cybb, Cyp4f18, Cyth4, Ddost, Degs1, Dglucy, Dipk1a, Dstn, Dtx4, Dynll1, Dynlt1a, Ebp, Lbp, Emb, Emilin2, F13a1, Fcer1g, Fcgr2b, Fcgr3,
Fdps, Fes, Fgd2, Fh1, Flot2, Fuca2, G6pdx, Gapt, Gatm, Glmp, Glrx, Gm10177, Gm10233, Gm10273, Gm14434, Gm15387, Gm7336, Gng12, Gpc3, Gpr141, Gpr183, Gria3, Grn, Grpel1, Gusb,
H2-DMb1, Hdc, Hexa, Hk3, Hp, Hsd11b1, I830077J02Rik, Idh1, Ifi209, Ifitm1, Ifitm3, Igsf6, Il4ra, Ilk, Irf8, Itga1, Klrb1f, Klrk1, Kmo, Kpna2, Lamp2, Lgals1, Lgals3, Lilrb4a, Litaf,
Lpxn, Lta4h, Ly6c2, Ly6e, Ly86, Lyz2, Mcpt8, Met, Mgst1, Mlkl, Mpc1, Mpeg1, Mpo, Mrgpra2b, Ms4a3, Ms4a4b, Ms4a4c, Ms4a6b, Ms4a6c, Mt1, Psap, Mtus1, Myo1f, Nadk, Naga,
Napsa, Ncf4, Ndufb5, Nfam1, Nipsnap3b, Npc2, Nrg1, Nrp1, P4hb, Papss2, Pfkp, Pgam1, Pglyrp1, Pik3r6, Pira1, Pirb, Plac8, Plaur, Pld4, Plin2, Plod3, Plxnb2, Poc1a, Prdx5, Prtn3,
Psen1, Psmc6, Psmd14, Ptgs1, Ptpro, Rab32, Rab44, Rab9, Rgcc, Rgs10, Rhog, Rassf4, Rogdi, RP23-145I16.3, Rpl10, Rpl31-ps8, Rrm2, S100a11, S100a6, S100a8, S100a9, S1pr3, Sat1, Sec13, Sec31b,
Sec61b, Selenos, Sell, Selp, Selplg, Sla, Serpinb1a, Sh3bgrl3, Gda, Slc2a6, Slfn2, Slpi, Soat1, Sorl1, Ssr4, Stfa1, Stom, Stx7, Sub1, Svip, Syngr2, Tagap, Tank, Tcn2, Tfec,
Tgfbi, Tifa, Tifab, Tmed3, Tmem215, Tmem229b, Tmem97, Tmsb4x, Tnfaip8l2, Tom1, Tpm4, Trex1, Trf, Tsc22d3, Tspo, Tuba1c, Tuba4a, Tyrobp, Ube2a, Ugt1a7c, Unc93b1, Vim, Vps26a, Vsir, Zfp35

Down-regulated or lower (250):
4930518I15Rik, Abcc9, Abcg3, AC149090.1, Acot2, Adam22, Adgrf5, Adgrl2, Adrb2, Afdn, Agap1, Alpk3, Ankrd6, Arhgap12, Arhgap32, Arhgef12, Arhgef5, Arl4c, Arpp21, Arrdc3, Atosa, Atp2b4, Bahcc1, Bcl11a, Btnl9,
C1qc, Ca2, Cacnb2, Calcrl, Caprin2, Ccdc171, Ccr3, Ccser1, Cd33, Cdc42bpa, Cep112, Cers4, Chd6, Chrdl1, Clcf1, Clec14a, Clec2i, Cobll1, Crispld1, Cxcl12, Dab2ip, Ddx4, Dgke, Dmd, Dmwd,
Dnajc6, Dnase1l3, Dnmt3b, Dntt, Dtx3, Dusp2, Dusp5, Dusp6, Dync2h1, Dzip1, Ednra, Efcc1, Emp1, Hlf, Epb41l3, Erbb2, Erg, Ermap, Esr1, Eya1, F8, Faah, Fabp4, Fam169b, Fbxo32,
Fchsd2, Fcna, Fgfr1, Fhip2b, Fhl1, Fnbp1l, Frmd6, Fstl1, Fus, Fyn, Gabbr1, Gata2, Gcsam, Gem, Gigyf1, Gm10406, Gm11346, Gm20696, Gm21040, Gm2830, Gm3739, Gm5111, Gm5288, Gm8752, Gm9923,
Gnb4, Golm2, Gpm6a, Gramd1a, Gucy1a1, Gvin-ps6, H2-Q4, Hba-a1, Hba-a2, Hbb-bs, Hdgfl3, Hip1r, Hivep3, Hoxa3, Hoxa7, Hoxa9, Ibsp, Igf2r, Ighg1, Igkv2-137, Il17re, Il18rap, Il1r1, Itih5, Itsn1,
Jakmip1, Kat6b, Kcnn4, Klf11, Klf3, Klhl12, Lat, Lax1, Lck, Lhfpl2, Lmo2, Lrba, Sap25, Mafb, Maml3, Map3k12, Map4k2, Map7, Mast4, Mcoln2, Mctp2, Me3, Mecom, Mertk, Mllt3,
Mmachc, Mmp9, Mmrn1, Mn1, Msi2, Msrb3, Mycn, Mylip, Myo10, Myo6, Nbea, Nfat5, Nfia, Nkx2-3, Nlrc3, Notch1, Nr1d2, Nrxn1, Otud7b, P2ry14, Pag1, Paqr9, Pard3b, Pbx1, Pcdh7,
Pcdhb12, Pear1, Per3, Pex11g, Pf4, Pgm2l1, Phf14, Pik3c2b, Plk2, Plpp3, Pnrc1, Postn, Ppp1r16b, Ppp1r9a, Prdm16, Prkce, Prkd2, Pkd2, Prss34, Psd3, Ptbp2, Ptprb, Rabgap1l, Rai1, Rcn2, Repin1,
Retreg1, Rgl1, Rigi, Rnf122, Rnf220, Rsbn1l, Rtn2, Rufy2, Scai, Sema3a, Sema3d, Spic, Sgsm1, Slc16a11, Slc40a1, Slc5a3, Slfn10, Slit1, Smarca2, Spred2, Stab2, Stxbp4, Suco, Tanc1, Tanc2,
Tapt1, Tbc1d4, Tbxa2r, Tcf7l2, Tet1, Timp3, Tmem181b-ps, Tnik, Tnip3, Tox, Trp53bp1, Tshz3, Tspan13, Vcam1, Vpreb3, Zeb1, Zfand5, Zfp280d, Zfp512b, Zfp532, Zfp608, Zfp644, Zfp831, Zfp839

Set: Tet Results Aggressive Myeloid GSE72628 1
Study: GSE72628
